Organism: Homo sapiens
Source: CM4AI KOLF21J CRISPRi Gene Perturbation Atlas, Harmonizome

Up-regulated genes (282):
ZNF653 MMP12 P2RY14 DNASE1L2 SSTR5 CREB3L3 OR52I2 MFAP5 CPLX3 SLAMF1 ASIC3 MECOM PLCZ1 SERPIND1 CARD9 GCKR ANPEP DIO1 GRIA4 MEOX1 TRHR RPP40 MUC1 MYO9A TUBA4B
TMEM184C GABPB2 MARCHF3 PRKRIP1 ROPN1L WNT7B PRAM1 CDH10 RGS21 PARVG SAA2 LTV1 F11 ZNF804B FAM163A ZNF704 TGM6 ITGB1BP2 PTPN9 DHX38 TWF2 SMIM41 CT55 RSPH10B KIAA0408
PINX1 PADI4 CSMD3 OPN4 KLHL1 PCDHGA6 TOE1 PHACTR3 LTK NOTUM ABCF2 SCG2 BORCS5 CX3CL1 GNRHR CHRDL2 BHLHE40 MIA GCGR VCPIP1 GALNT5 CLEC4D SLX1A PAPLN TLR2
ZNF470 MORN5 PPEF2 IL21R STAB1 PAFAH1B2 ERVW-1 SIAH3 MS4A6E OSMR CEACAM8 IL23R IRGM NRSN2 CIMIP6 ADGRF4 CELA2A ACP4 SRGAP3 RANBP17 CD3E CDCP2 C9orf50 CMPK2 LOC124903372
MISP ARSF PRDM7 PPM1G GCSAM PROZ ITGA8 RHOJ TRIM13 DERPC SLC8B1 AMER3 PLAC8 ABCC3 PRB2 SLC67A1 SLITRK1 DHRS9 ADORA3 OR2A7 LYPD5 ILDR2 ASTL SEL1L2 PNMA6F
NTRK2 VSIR RAET1E TMEM272 PGR SLC39A4 CERS3 OR14A2 MATR3 PALS1 WNT2 SOCS1 CFAP299 MUSK EIF2B3 GREM1 EVI2A IZUMO1R MAMLD1 MYLK2 HMGN5 TREM1 PPP3CA SLC16A8 SERTM2
LST1 POLA1 IDH3G NWD2 GABRD COL3A1 PCDHGA2 ZIM2 NXPH4 FOSB NTN3 GLI2 SYNPO JPT2 PYHIN1 TBC1D26 SPATS1 EXOC1L OR10A2 OR1R1 SLC5A9 SH2B1 SIRT4 HTR1E SRD5A2
GSTM5 DNAH1 GCNT3 OR13A1 ARMCX5 KCNJ4 OR4D9 PHF24 AIMP1 UGT2B7 ZNF672 SENP7 PCDHA2 COX6A2 PPIE AZU1 TMEM132C GNLY CST1 DMBX1 ACKR4 BCAP31 FAM9C PAGE2 NOL4
NDFIP1 GALNT9 CD22 KRT27 GAD2 MCCD1 PCDHA7 HLF TIMM44 RAB40AL PRB4 PAOX SCGN SPINT2 CYP4A22 ZNF282 HCRT SLC17A8 IL15 DNAJB13 SIGLEC9 SLCO2B1 RGR PAX7 DEFB108B
TMPRSS11F MAPK11 LOC124906010 ADGRG3 CAMK2A CERKL STAT5B PCDHGB4 NPTX1 FPR3 ERC2 CCR4 MDFI DCAF4L2 SFTA2 SNAI2 SPANXC PDF KLHL24 IRX4 TAFA3 TGFB3 PIWIL1 FHL5 CXCL13
NRBP2 HSD11B1 TRIM55 MCPH1 PRSS57 CAPN9 KIF1B C2CD4D SLC51B SLC20A2 TUBB8 CLEC1B SLC22A9 SPANXB1 HGF FXYD2 BSND ZNF835 OR8D4 UGGT2 PPP1R3B AOC1 DRC5 FIGNL2 NUTM2B
SPEM1 FGF9 LARP4 CD3D ZFP92 NHSL2 ZC3H11D

Silenced gene: TCEA3
